# GW311616

Organism: Homo sapiens
Source: Enrichr library Proteomics Drug Atlas 2023
Set type: proteins whose abundance changes after treatment with a compound
Resource: https://www.nature.com/articles/s41587-022-01539-0

Up-regulated or higher (149):
- PLD6 (phospholipase D family member 6)
- RPAP3 (RNA polymerase II associated protein 3)
- CCDC85B (coiled-coil domain containing 85B)
- CALU (calumenin)
- ARHGEF39 (Rho guanine nucleotide exchange factor 39)
- RADX (RPA1 related single stranded DNA binding protein, X-linked)
- GALNT4 (polypeptide N-acetylgalactosaminyltransferase 4)
- MARK2 (microtubule affinity regulating kinase 2)
- NAF1 (nuclear assembly factor 1 ribonucleoprotein)
- MOCS2 (molybdenum cofactor synthesis 2)
- ASPHD2 (aspartate beta-hydroxylase domain containing 2)
- RWDD1 (RWD domain containing 1)
- SGCB (sarcoglycan beta)
- SESN1 (sestrin 1)
- MYZAP (myocardial zonula adherens protein)
- ASTE1 (asteroid structure-specific endonuclease 1)
- CORO2A (coronin 2A)
- TFDP1 (transcription factor Dp-1)
- MAPRE2 (microtubule associated protein RP/EB family member 2)
- IFT54 (intraflagellar transport 54)
- TRAF4 (TNF receptor associated factor 4)
- ABCB4 (ATP binding cassette subfamily B member 4)
- TCEA3 (transcription elongation factor A3)
- TYK2 (tyrosine kinase 2)
- EVL (Enah/Vasp-like)
- DGAT1 (diacylglycerol O-acyltransferase 1)
- PGGHG (protein-glucosylgalactosylhydroxylysine glucosidase)
- BTG3 (BTG anti-proliferation factor 3)
- TMEM131L (transmembrane 131 like)
- RIC8B (RIC8 guanine nucleotide exchange factor B)
- BAIAP2 (BAR/IMD domain containing adaptor protein 2)
- CXXC5 (CXXC finger protein 5)
- ZNF480 (zinc finger protein 480)
- OSCP1 (organic solute carrier partner 1)
- TSR2 (TSR2 ribosome maturation factor)
- SVBP (small vasohibin binding protein)
- TRIM37 (tripartite motif containing 37)
- RABL2A (RAB, member of RAS oncogene family like 2A)
- ST6GALNAC4 (ST6 N-acetylgalactosaminide alpha-2,6-sialyltransferase 4)
- S100A3 (S100 calcium binding protein A3)
- RAB28 (RAB28, member RAS oncogene family)
- POMP (proteasome maturation protein)
- H3C1 (H3 clustered histone 1)
- ACTBL2 (actin beta like 2)
- RNF145 (ring finger protein 145)
- ZNF888 (zinc finger protein 888)
- SCARA3 (scavenger receptor class A member 3)
- ZGRF1 (zinc finger GRF-type containing 1)
- CDK5RAP2 (CDK5 regulatory subunit associated protein 2)
- FDXACB1 (ferredoxin-fold anticodon binding domain containing 1)
- ARHGEF28 (Rho guanine nucleotide exchange factor 28)
- EFCAB7 (EF-hand calcium binding domain 7)
- CLASP1 (cytoplasmic linker associated protein 1)
- RPL37 (ribosomal protein L37)
- COL14A1 (collagen type XIV alpha 1 chain)
- LATS2 (large tumor suppressor kinase 2)
- DNAH9 (dynein axonemal heavy chain 9)
- HHEX (hematopoietically expressed homeobox)
- ZNF675 (zinc finger protein 675)
- DCUN1D4 (defective in cullin neddylation 1 domain containing 4)
- SPHK2 (sphingosine kinase 2)
- SHPRH (SNF2 histone linker PHD RING helicase)
- ABCB1 (ATP binding cassette subfamily B member 1)
- ITPRIPL1 (ITPRIP like 1)
- VSIG10 (V-set and immunoglobulin domain containing 10)
- RILPL2 (Rab interacting lysosomal protein like 2)
- HNRNPA1 (heterogeneous nuclear ribonucleoprotein A1)
- PLAAT3 (phospholipase A and acyltransferase 3)
- YDJC (YdjC chitooligosaccharide deacetylase homolog)
- ZNF2 (zinc finger protein 2)
- PRSS23 (serine protease 23)
- SP100 (SP100 nuclear body protein)
- TULP4 (TUB like protein 4)
- TMEM39A (transmembrane protein 39A)
- SLC30A3 (solute carrier family 30 member 3)
- ENO1 (enolase 1)
- CCDC167 (coiled-coil domain containing 167)
- MRPL41 (mitochondrial ribosomal protein L41)
- HAPLN3 (hyaluronan and proteoglycan link protein 3)
- CIP2A (cellular inhibitor of PP2A)
- MIEF1 (mitochondrial elongation factor 1)
- PARPBP (PARP1 binding protein)
- COL7A1 (collagen type VII alpha 1 chain)
- HLA-F (major histocompatibility complex, class I, F)
- CHAC1 (ChaC glutathione specific gamma-glutamylcyclotransferase 1)
- PLEKHH2 (pleckstrin homology, MyTH4 and FERM domain containing H2)
- TYW2 (tRNA wybutosine-synthesizing protein 2)
- UHMK1 (U2AF homology motif kinase 1)
- FYN (FYN proto-oncogene, Src family tyrosine kinase)
- ZNF490 (zinc finger protein 490)
- COBL (cordon-bleu WH2 repeat protein)
- LMCD1 (LIM and cysteine rich domains 1)
- DOCK11 (dedicator of cytokinesis 11)
- MORC4 (MORC family CW-type zinc finger 4)
- SDC1 (syndecan 1)
- MCMBP (minichromosome maintenance complex binding protein)
- ZNF136 (zinc finger protein 136)
- CAPRIN1 (cell cycle associated protein 1)
- EGR1 (early growth response 1)
- CA8 (carbonic anhydrase 8 (inactive))
- ABTB2 (ankyrin repeat and BTB domain containing 2)
- CERCAM (cerebral endothelial cell adhesion molecule)
- ZNF611 (zinc finger protein 611)
- KMT5A (lysine methyltransferase 5A)
- SKP2 (S-phase kinase associated protein 2)
- NUDT1 (nudix hydrolase 1)
- SVIP (small VCP interacting protein)
- MSMO1 (methylsterol monooxygenase 1)
- TOMM7 (translocase of outer mitochondrial membrane 7)
- LDHD (lactate dehydrogenase D)
- ITGB2 (integrin subunit beta 2)
- RPS4Y1 (ribosomal protein S4 Y-linked 1)
- RUFY3 (RUN and FYVE domain containing 3)
- ALPK1 (alpha kinase 1)
- DEPDC7 (DEP domain containing 7)
- PLEKHG2 (pleckstrin homology and RhoGEF domain containing G2)
- ZNF576 (zinc finger protein 576)
- ZNF749 (zinc finger protein 749)
- FN1 (fibronectin 1)
- UBL5 (ubiquitin like 5)
- DNAJC6 (DnaJ heat shock protein family (Hsp40) member C6)
- MTHFD2L (methylenetetrahydrofolate dehydrogenase (NADP+ dependent) 2 like)
- NCAPD2 (non-SMC condensin I complex subunit D2)
- RAB8B (RAB8B, member RAS oncogene family)
- MRPS18C (mitochondrial ribosomal protein S18C)
- SET (SET nuclear proto-oncogene)
- LRP11 (LDL receptor related protein 11)
- SGTB (small glutamine rich tetratricopeptide repeat co-chaperone beta)
- FGFR1OP2 (FGFR1 oncogene partner 2)
- LYST (lysosomal trafficking regulator)
- ZRANB1 (zinc finger RANBP2-type containing 1)
- NMU (neuromedin U)
- NOS1 (nitric oxide synthase 1)
- ZNF536 (zinc finger protein 536)
- F8A1 (coagulation factor VIII associated 1)
- CTDSPL (CTD small phosphatase like)
- FARP2 (FERM, ARH/RhoGEF and pleckstrin domain protein 2)
- TMEM51 (transmembrane protein 51)
- PEX12 (peroxisomal biogenesis factor 12)
- ABHD18 (abhydrolase domain containing 18)
- ABCA12 (ATP binding cassette subfamily A member 12)
- RBIS (ribosomal biogenesis factor)
- TTC39C (tetratricopeptide repeat domain 39C)
- CR2 (complement C3d receptor 2)
- PRKD3 (protein kinase D3)
- SERF2 (small EDRK-rich factor 2)
- MAZ (MYC associated zinc finger protein)
- MAP4K4 (mitogen-activated protein kinase kinase kinase kinase 4)
- BORA (BORA aurora kinase A activator)

Down-regulated or lower (143):
ABCA3 ABLIM3 ACTN4 ADARB1 ANKRD10 ANKRD39 ANKRD54 ANKS6 APLP1 ATP5PF B2M B3GNT3 BCOR BLOC1S5 CALB2 CCDC150 CCDC158 CCDC90B CDC42EP3 CEMIP CEP120 CES3 CHST7 CKS2 CLSTN3
CLTA CNEP1R1 CORO2B CSGALNACT2 CTSL CYB5D2 CYP1A1 D2HGDH DDN DNAL4 DOCK4 DPP4 DUOX1 EHF EPB41L1 ERICH5 FAM53C FBXL15 FBXO10 FBXO33 FGFR1 FKBP1A GAS2L1 GGACT GGT1
GID8 GLRX GON7 GRAMD4 HACE1 HAS3 HEXD HRH1 IFIT3 ITFG2 KLF3 KMT2B LAMC2 LARP6 LENG9 LGALS3 LRP10 MAGEA6 MBP MCFD2 MCRIP2 MED19 MYADM MYCBP MYO15B
NCOA1 NDUFAB1 NEB NGFR NLRC3 NOL3 NPHP3 NR4A2 PDCD4 PER1 PEX19 PHLDA3 PLCB4 PLEK PPCDC PSAP RASSF3 S100A14 S100A6 SAXO6 SCAND1 SCG2 SELENOF SEMA3B SENP8
SH2D5 SLC25A14 SLC39A8 SLF1 SLFN5 SMIM26 SOX12 ST6GAL1 SUCLG2 SULT1C2 SYNPO TAF1L TBC1D17 TCEA2 TCTN2 TECPR1 TEN1 TIMP3 TLCD4 TMC6 TMEM200A TMOD2 TNFAIP3 TNNI3 TPM3
TRAF3 TRIAP1 TRIM23 TSSC4 TYSND1 UBAP1 UNKL YPEL5 ZBED6 ZBTB44 ZC3H12C ZFPM1 ZNF251 ZNF451 ZNF623 ZNF646 ZNF791 ZSCAN32
